# SIB-1508Y

Organism: Homo sapiens
Source: Harmonizome dataset LINCS L1000 CMAP Chemical Perturbation Consensus Signatures
Set type: small molecule perturbation
Association: gene-small molecule associations by differential expression of gene following small molecule perturbation
Measurement: gene expression by L1000 assay

Increased expression (1):
UBQLN2

Decreased expression (1):
ZMYM2
